Genes Up-Regulated In The Astrocytes Of R6/2 Mice Vs WT At 1 Month Old GSE124846
Homo sapiens, Enrichr library HDSigDB Human 2021

Study: GSE124846
Set type: gene signatures collected for Huntington's disease research
Resource: https://www.hdinhd.org/

Genes (227):
SCAF11, IGF2R, SYNRG, KMT2D, SRRM1, TTN, OR10H1, ARHGAP32, RSRP1, CCSER1, RICTOR, ZKSCAN8, H3C15, POLR2A, FAM120C, LUC7L, HLA-DMB, RANBP17, UNC13B, ARFGEF3, ZNF329, ASTN1, ARHGEF3, UNC80, AFF4,
LST1, CNTN6, LRFN5, OR10H5, GREB1L, MEG8, CNOT1, MLIP, PRR14L, ADAMTS19, ZNF136, MYCBP2, OGFOD1, DIDO1, H3C2, INSR, MYO9A, NEXMIF, ABCC5, H2AC4, OCRL, ZNF451, NDST3, ZNF333, POLR3A,
POGZ, CYP4X1, HOOK1, CMTM7, TRPM7, MS4A6E, ATG4C, RNPC3, RBM24, VEZT, XRN1, H3C14, DSG1, FTX, CHD2, RBM39, LIN28B, RIOK1, APTX, BBX, HERC1, FIRRE, ATP7A, CSMD3, CDKL2,
CORO7, ZDBF2, ZUP1, RBM12B, ZFHX4, PTPRN, ANO2, RBM5, SPATA31D1, HECW1, PCDH19, H2AC8, CACNA1B, PHIP, USP34, WSB1, PTCHD4, OR6X1, BPTF, PAQR3, NKTR, ZSWIM8, SLITRK6, GPRASP1, ZGRF1,
SNAPC3, SMCHD1, TASOR2, PEG3, DCC, CCNL1, RC3H2, PCDHA2, ZNF598, MDN1, TIA1, RBM3, DMXL1, CEP295, RNF25, XKR4, EP300, NUDCD1, MS4A6A, KCNQ1OT1, HTR2C, B3GAT2, TPR, ERO1A, RELCH,
HELZ, SESN3, ATRX, CCND2, ZNF638, DCX, EPHA7, SLC7A8, CTDP1, SPTAN1, CDK12, PPFIA2, ADAM23, KCNA5, SLITRK3, LINC-PINT, TGS1, PDE4D, MT-CO3, CACNA2D1, FRY, HBD, MEG3, H3C13, ZNF398,
GKN3P, RAPGEF6, ZNF780A, DGKE, RAPH1, STXBP5L, SLF2, SCN2A, PCDHA7, VPS13C, MT-CO2, SRSF6, SPC24, NCOA2, HAS3, TRIP12, PCDHA9, EXPH5, FBXL2, ZFC3H1, PLEKHM3, CEP350, ANKDD1A, ATP6AP1L, OGT,
JMY, SLCO4C1, CNTNAP2, SRRM2, RBFOX2, UNC79, RTL1, EPHA6, PIK3CD, CD163, CDH18, TAL1, PBRM1, TMEM245, PCDHB11, NYAP2, HTT, GOLGA3, NF1, SLITRK4, INTS2, MAP3K13, SCN3B, SPATA1, MGA,
SLC4A10, B3GAT1, MDM4, LRRN3, PTPRN2, ACIN1, HCFC1, GAP43, DDX46, ABCA8, TMEM150B, OR10H2, CDH8, PCDHB12, LRRTM4, KLHL14, PPP1R12B, SCN3A, AHCTF1, DOCK7, MTHFD2, TRIO, HBB, EFCAB7, AP1S3,
ZNF318, P2RY14
